I-BET MV4-11 GSE71777
Homo sapiens, Enrichr library RNA-Seq Disease Gene and Drug Signatures from GEO

Study: GSE71777
Set type: genes differentially expressed between conditions of a GEO RNA-seq study
Resource: http://www.ncbi.nlm.nih.gov/geo/

Up-regulated or higher (498):
SCYL2, ZFP36, PYGB, RETSAT, EXO1, PYGO2, SRSF4, AMIGO3, GLG1, MBD1, STAT2, ANKRD10, TPM3, CFL1, TECR, NCAPG, FAM234A, ENSA, HOXA9, ILRUN, HMGB2, POR, DNAJC9, MIB1, STXBP3,
P4HB, ASH2L, RAB11FIP1, MT-CO3, CTSB, H2AZ1, TMEM184B, CCNG1, H2BC12L, SLC4A2, OGA, GALNT10, CHTF18, PJA2, SRSF5, ATP6V1A, DNAJB6, PTPRA, RPL10, DGAT1, SNRNP70, CKAP2, RPS18, SERTAD1, GNAI2,
SMG5, RPL24, CLSPN, VIM, GPX4, HAUS3, ZBTB11, CTNNB1, CLK2, ARHGEF2, LUC7L, USP11, SIRT1, H3-3A, FZR1, RPL12, GOLM2, HEXIM1, PSAP, KIF11, RPS19, VPS39, SMC4, MKNK2, KIF20B,
AP3D1, LGALS1, HNRNPA0, PPP2R5D, VCP, CGGBP1, TOP1, XPR1, TK1, ANKHD1-EIF4EBP3, XPC, KDM5A, CKAP5, ASMTL, AKAP17A, PITX1, ZSWIM8, H1-2, UBN1, ZNF207, SUPT5H, SDCBP, RPL9P8, CLPTM1, NANS,
TRA2A, RPS5, OSBPL8, TACC3, CPSF6, GNS, AHNAK, CARHSP1, HLA-E, ITPRID2, SHCBP1, TUBA1B, ATP6V0D1, EEF1D, PDPK1, DHFR, FARP2, GTSE1, TRAPPC14, DNAJB1, EIF4EBP2, PLXNA3, STK38L, ANXA2, MIDN,
CYTH2, NOSIP, RPL8, NEU1, KNL1, MTRNR2L12, POLE, PRKACA, NXF1, TRA2B, CCNE2, JPT1, ANKRD13A, CCNL1, WSB1, PHF20L1, CTB-50L17, CDC5L, PNMA1, LRCH4, YWHAH, DLGAP5, IDS, CDCA8, CLK1,
CDCA2, ARRDC4, EMC10, ACADVL, BRD8, TAX1BP3, USO1, KCTD5, SARAF, GPS2, SAT1, RALY, C6orf120, IQGAP1, RECQL4, SERF2, OS9, POLR2A, EIF4A3, ASPM, CHPF2, UBR3, MYO9B, EIF1, MTRNR2L1,
DGCR2, STAT3, MAP1LC3B, TUBB6, HSP90AA1, ZCCHC24, ROCK1, BNIP3L, COTL1, FLNA, PPM1B, RPS3A, PPP1R15A, NRGN, TM7SF2, RSRP1, WNK1, KCNC3, SRRM2, RPL13, EVI5L, SKP1, RTF1, LENG8, CHTF8,
CEP164, UNC119, GLCE, KIF2C, CFD, DYNLL1, GPATCH2L, CIC, FTH1, NPC1, TAF7, TUBB4B, ANKRD13D, PIK3C2A, MAN2B2, CHCHD7, SPAG5, ANXA5, ZC3H11A, HP1BP3, TPI1, TAF9, POLG, RPL28, H1-10,
EML4, ARHGAP11A, SERINC1, OGDH, UBA52, H2AC6, PSMD2, ACTB, RPL7A, RBM14, KIDINS220, SRSF6, RPS9, SUPT6H, NHERF1, RIC1, CDK2, TUBA1C, CDK1, RPL13A, NRBP1, MTMR3, LNPK, RPS11, CIRBP,
DGKQ, GLYR1, OAZ1, HYCC1, CREBZF, PCNA, WDR47, TINF2, RPS27, FGFR1, SCAMP2, TOR1AIP2, PRKAR1A, CCNL2, STK40, GLS, AKAP8L, MAPK1, MEPCE, PIP5K1C, IRF7, COPB1, CD46, GAK, ZNF445,
RABGAP1, MYL6, MSH6, JUNB, ADCK5, MED15, LASP1, NFE2L1, HNRNPU, BCL2L12, IMPDH2, NCOA3, UBR4, ACTG1, MCL1, MAPK8IP3, RSRC2, PGD, MTRNR2L8, DDX5, KDM3A, CEMIP2, RRBP1, ACTN4, DCP2,
GALNT1, STAU1, LIG1, USB1, ALDH16A1, CMTM6, PNPLA2, SMTN, C6orf62, MFSD12, ALDOA, TROAP, H3-3B, ITM2B, CHMP7, SNX1, GTF3C1, ATAD2, ATP6V1B2, IGF2R, APLP2, MAFG, NOP53, TOLLIP, NUMA1,
TCF19, RPS16, RPL41, LMNA, CSNK1D, NRIP3, AC010970, CCNF, MOB1A, SNX5, TONSL, KDM4B, TRIM28, ARL6IP1, ZMIZ2, RTN3, SUGP1, TMEM50B, VCL, GLE1, UPF1, ITGB1, WASHC4, BRD2, HELZ2,
CSRNP2, OCEL1, GRN, MADD, PBXIP1, EIF5, GBF1, KLC1, RPS2, UBR7, JUND, TXNRD1, ESCO2, ZC3H13, LUZP1, PPP1R12C, SPAG9, BUB1, SMG1, RPL39, HECTD1, DCXR, CTNNA1, RPL3, CORO1C,
ATP2B1, CNP, FAM53C, SRSF2, HNRNPC, H2AX, ATP11B, SIRT2, SATB1, KANK2, DNM2, LRPAP1, PGAP6, PDLIM7, MAP2K1, YKT6, FEN1, TRAFD1, RBM5, ACAP3, FAM91A1, CCND3, PAXBP1, CPNE1, RPS6,
GOLGA8M, MT2A, MKI67, MARCKSL1, WDR26, TMEM59, RECQL, PNRC2, USP47, RPS3, TGFB1, MT1G, TACC1, SESN3, HNRNPUL2-BSCL2, B2M, GAPDH, CTR9, USP9X, RPS20, CDC6, NPLOC4, BZW1, HOXA10, SLX1B,
BSG, SLBP, RRM2, BCLAF1, ACIN1, DAPK3, PCYOX1, ASF1B, CCNB1, MICALL2, HACD2, RPLP1, RPS15, KIFC1, CBX5, TMSB10, MT1E, TCF25, CELF1, TAOK2, PSEN1, RPLP0, H2AZ2, THRAP3, CDC20,
QSOX1, CDCA5, CEP55, ARF6, MED13, PIM1, HMGN2, SQSTM1, NCAPH, EEF2, MT1X, ADI1, JAK1, SLC25A5, ATP2A2, NUSAP1, PTPN1, TPT1, TERF2IP, HIF1AN, SPTAN1, SLC25A3, RBM23, TMBIM6, UBE2S,
EIF4G2, ANLN, ASAP1, UXS1, CDC37, DYNLL2, RPS12, PCBP2, ETNK1, SGO2, PILRB, ATG2A, ATP6V0C, H2BC12, KIF5B, NSF, SLC66A2, EEF1A1, PABPC1, TXNIP, CALM1, KPNA2, UBB

Down-regulated or lower (497):
ABCA2, ABCB10, ABCE1, ACLY, ACTN1, ACTR2, ACTR3, ADCY7, ADD2, ADGRA2, AFF1, AK2, ALDH1L2, ANAPC1, ANKLE1, ANKRD27, ANP32A, ANP32B, ANP32E, APEX1, ARF3, ARHGAP30, ARHGAP4, ARHGAP45, ARHGDIB,
ARHGEF1, ARHGEF6, ARPC2, ASS1, ATF4, ATF5, ATIC, ATP13A1, ATP2B4, ATP5F1B, B3GNT7, BAHCC1, BAZ2B, BBX, BCAT1, BCL2, BLTP2, BOP1, BTK, C1QBP, CAD, CALR, CANX, CAP1, CAPN15,
CAPRIN1, CARD9, CAT, CBX3, CBX6, CCR2, CCT2, CCT3, CCT4, CCT5, CCT6A, CD180, CDK4, CDK6, CEBPA, CELF2, CHD3, CHST11, CITED2, CLEC11A, CLIC1, CLTCL1, CLUH, CMPK1, CNBP,
CNDP2, CNN2, CNOT1, CNTRL, COLGALT1, COMT, CORO1A, CPT1A, CS, CSDE1, CSK, CSPG4, CTSG, CYC1, DAZAP1, DAZAP2, DDB1, DDX18, DDX21, DDX39A, DEK, DENND1B, DENND3, DGKZ, DHX15,
DIAPH1, DKC1, DOCK2, DOCK8, DOK3, DUSP3, ECPAS, EDEM3, EIF2S2, EIF2S3, EIF3A, EIF3B, EIF3C, EIF3E, EIF3M, EIF4A1, EIF4B, EIF4EBP1, EIF4G1, EIF5A, ELANE, ELF1, EMB, EMILIN2, ENG,
ENO1, EPRS1, ERLIN1, ESYT2, ETV6, EXOC3, FADS2, FAM120A, FAM78A, FARSA, FASN, FBL, FBXO41, FDFT1, FERMT3, FES, FGL2, FKBP4, FLT3, FMNL1, FNDC3B, FOSL2, FOXJ3, FOXN3, FRY,
FUT4, GAB2, GARS1, GART, GCN1, GLUL, GMPS, GNAQ, GNB1, GOLGA8N, GPI, GPT2, GRAMD4, GRB2, GRK2, GSE1, GSPT1, GTF2I, HCFC1, HCK, HDGF, HEATR1, HK2, HMGA1, HMGB1,
HNRNPA1, HNRNPA2B1, HNRNPA3, HNRNPD, HNRNPDL, HNRNPF, HNRNPK, HNRNPL, HNRNPM, HNRNPR, HNRNPUL1, HPS4, HRH2, HSPA9, HSPD1, IARS1, IFRD2, IGF2BP2, IGLL1, IKZF1, IL6R, ILF3, INPP5D, INSIG1, IPO5,
IRAK1, IRAK3, IRF2BP2, IRF5, IRF8, IRX3, ITGA4, ITGB2, KARS1, KAT2A, KBTBD11, KCNAB2, KCNE5, KIAA0930, KMT2D, KPNB1, LAIR1, LAMP5, LARP1, LARS1, LAT2, LCP1, LDHA, LDHB, LGALS9,
LILRB4, LMNB1, LMNB2, LONP1, LPCAT1, LRPPRC, LRRC8C, LYST, LYZ, MACROH2A1, MAPKAPK3, MARS1, MAT2A, MATR3, MAZ, MBNL1, MCM2, MCM3, MCM4, MCM5, MCM6, MCM7, MCMBP, MDN1, MED12,
MEF2D, MFNG, MFSD1, MICAL1, MLC1, MLLT6, MMP14, MOB3A, MRE11, MRPL3, MS4A3, MS4A6A, MSN, MT-ATP6, MT-CO1, MT-CYB, MT-ND2, MT-ND4, MTDH, MTHFD1, MTHFD1L, MTHFD2, MUM1, MYADM, MYB,
MYBBP1A, MYC, MYCBP2, MYO1F, MYO1G, NARS1, NAT10, NAV3, NCR3LG1, NME4, NOLC1, NONO, NOP14, NOP56, NPM1, NREP, NRROS, NSD2, NSMAF, NUCB2, NUCKS1, NUCLEOLIN, NUDT3, NUP205, NUP210,
NUP62, OGT, P2RY2, P2RY8, PA2G4, PAICS, PALM2AKAP2, PARP1, PARP8, PARVG, PCM1, PDCD11, PDCD4, PDE3B, PDIA6, PDS5A, PFAS, PFN1, PGAM1, PHB2, PHF10, PHGDH, PIEZO1, PIK3AP1, PIK3CD,
PKD1, PLAC8, PLAGL2, PLEK, PLPPR3, PLXND1, PM20D2, POLR1A, PPP2R1A, PPP6R1, PRDX3, PREB, PREX1, PRKDC, PRMT1, PRMT5, PRPF19, PRPF8, PRSS57, PRTN3, PSAT1, PSMA6, PTBP1, PTBP3, PTGES3,
PTK2B, PTMA, PTPN6, PTPN7, PXK, PYCR1, PYGL, RAB27A, RACK1, RAD21, RAD23A, RAN, RANBP1, RASGRP2, RASSF2, RBMX, RCC2, RCSD1, RFLNB, RNF44, RNH1, RPL19, RPL29, RPL4, RPL5,
RPL7L1, RPS6KA4, RREB1, RSL1D1, RSL24D1, RXRA, SCD, SERBP1, SERPINB8, SET, SF1, SF3A3, SF3B3, SFMBT2, SFPQ, SFXN3, SH3KBP1, SHMT2, SIRPA, SLC17A9, SLC1A4, SLC1A5, SLC38A2, SLC39A14, SLC3A2,
SLC43A1, SLC43A3, SLC44A1, SLC5A6, SLC75A1, SLC7A1, SLC7A5, SLTM, SMARCA4, SMARCC1, SNRNP200, SPART, SPI1, SPIN4, SPN, SPTLC2, SREBF2, SRGN, SRM, SRP72, SSRP1, ST3GAL3, STAT6, STING1, STT3A,
SUPT16H, SYK, SYMPK, SYNCRIP, TARBP1, TARS1, TASL, TBL1XR1, TCERG1, TCF3, TCOF1, TCP1, TDRD7, TFDP1, TFRC, TIFAB, TKT, TLN1, TLR2, TMED10, TMEM123, TMPO, TMSB4X, TNPO2, TNRC18,
TNS3, TOMM20, TOMM40, TOP2A, TOP2B, TP53, TPM4, TRIM14, TRIM16, TRPM2, TSR1, TTC7A, TTLL12, TTN, TUBB, TXNDC5, UBAP2L, UBR5, UGCG, UHRF1, UNC13D, UNC5C, UNC93B1, VAMP8, VARS1,
VDAC1, WARS1, WDFY1, WDR12, WDR43, WIPF1, XAF1, XBP1, XPO1, XPOT, XRCC5, YARS1, YBX1, YBX3, YWHAB, ZBTB33, ZC3H7B, ZEB2, ZFP36L2, ZFP91, ZFR, ZNF146
